Organism: Homo sapiens
Source: Harmonizome dataset LINCS L1000 CMAP CRISPR Knockout Consensus Signatures
Set type: gene perturbation
Association: gene-gene associations by differential expression of gene A following perturbation of gene B
Measurement: gene expression by L1000 assay

Increased expression (250):
IFI27, CXCL8, ASS1, KRT14, TNFSF10, IFI6, IFIT1, HSPA1A, KRT17, CCL20, ISG15, IFI44L, SERPINB2, ISG20, PLK2, GABRP, KRT5, CHAC1, KRT23, ATF3, PRSS21, SAT1, IFI44, OAS1, ALDH7A1,
OXA1L, TNFAIP3, TSC22D1, MX1, CD55, RELB, SYT1, BTG1, SPATS2L, RIGI, CXCL1, RNF167, SLPI, OAS2, WASL, MAP1LC3B, INPP4B, BIK, RTP4, IFITM1, S100A2, SP100, HSPB1, CDKN1A, USP18,
CLEC2B, ARHGEF3, EFNA1, SCGB2A1, CXCL2, CAPN3, LINC00623, ZNF277, IL32, GPM6B, MYBPC1, PARP12, HSPB8, IFITM3, MMP10, AREG, NFKBIA, PPP1R15A, DDIT3, DNAJB9, COG7, CTH, PHF11, HMOX1, YPEL5,
OASL, ZYX, KLHL24, NEU1, MT1X, HERC6, LGALS3BP, TRIM29, IRF7, IGF2BP3, TRIM22, RTN2, HSPA2, SMAD3, IFIH1, IFIT3, MYC, H2BC5, GPRC5A, LIF, SP110, TACSTD2, IRF9, GBP2, MVP,
CNTN1, CFB, KLK11, ASNS, RND3, SOX4, SSR3, IER3, S100A7, SNAI2, LAMA3, AKAP12, LAMC2, F2RL1, IER5, MSMB, PRAME, DKK1, KYNU, CST1, KLHDC10, CYP1A1, IL6, STMN2, ADPRM,
P4HA2, TCN1, SCGB2A2, YBX3, NSA2, SLC6A14, JUNB, TUBB2A, DEFB1, TIPARP, ATF4, KLK10, UBE2L6, SAMD9, STATH, SLC12A2, RBM34, HOMER1, TNNT1, SELE, LYST, AFTPH, SFN, KLF6, BCAT1,
NUPR1, RALA, DDX60, TENT5A, FOSL2, C21orf91, MICB, PMAIP1, CSRP1, FEM1C, SLC2A10, ANO1, PTP4A1, CASP2, CXCL13, TARP, AK4, PENK, GPRC5B, KDM5A, NMD3, TSPAN1, NFIL3, HDAC9, CDC42SE1,
MYO1C, GLUL, GREB1, GRAMD2B, CRYAB, DNAJB2, TSPAN3, GOLGA8A, SRD5A1, ABHD4, ZIC1, NAV3, RGS4, IGF2BP2, RRAGC, SLC2A6, RIPK2, BMERB1, LETMD1, PARP8, DHRS2, ALDH1A3, SNAPC1, PTHLH, ATP6V1G1,
KLHL41, SMPX, TAC1, CCNG1, SNHG32, CTTN, MYO1B, PSMB8, STXBP6, PRKAA1, CHRNA1, SLC38A1, LAMB3, GSTK1, ANXA3, IFIT2, CSRP2, CRABP1, FRMD4B, CASP7, CDH18, IDH1, BTG3, HSPH1, NRCAM,
DNAJC12, SHFL, POLDIP2, ANXA2, IFRD1, FXR1, MRPS30, AQP3, WIF1, SLC7A11, DUSP14, OAS3, NEFM, XAF1, GATA6, SOD2, DNAJC7, ARMCX3, AP3S1, PODXL, MMP7, ARPC3, DUSP11, SNAP25, SST

Decreased expression (249):
CDC20, XPO7, CDCA4, FGFR3, HMGB3, RAPSN, LYZ, SSBP2, IGFBP5, LDOC1, SPINT2, ID1, MYBL1, BRCA1, BGN, DHCR24, FADS1, KIF18B, RRS1, RPS4Y1, CXCL9, ANPEP, LMNB2, DNAJA3, MMP9,
SERPINA1, H2AX, TNS3, ZSCAN18, AKR7A2, PRDX2, BIRC5, MDFIC, SLC37A4, DLGAP5, KIF4A, IMPA2, CRIP2, PPP1R3C, KIF20A, LTBP1, NCAPD3, ESPL1, CHI3L1, PLBD1, ICMT, NTS, KANK2, CEACAM6, ACAT2,
CCNF, GPX3, AGR2, S100A12, SAMSN1, SEPHS1, CAMP, GNG11, COL1A2, MAGEA3, HMGB1, ADGRG6, GINS1, BEX1, HMBS, FBP1, SDC2, TNS1, ABCC4, ADAT1, SLC3A1, MYBL2, FAM13A, AURKB, CPB1,
FARP1, CXCL12, SFRP1, SDC1, LBR, CBX5, CDH1, MOXD1, TRMT5, NSD2, PAFAH1B3, CD320, PRUNE2, FST, ADIRF, SPP1, FOXM1, FCGR2B, FHL1, TAL1, PDGFC, LGR4, MYO5C, SIVA1, MNDA,
HNRNPM, ENO1, OIP5, ALDH2, HOXB2, LST1, INSIG1, TSPAN13, AKR7A3, NANOG, PXDN, FSTL1, COL4A3, PRKDC, TRAPPC4, CTSZ, CTNNAL1, CACNA2D2, SKIC2, PTBP1, PKD2, SNRNP25, NETO2, PRDX4, ELN,
LIG1, TNC, PLN, NT5DC2, FGL2, CCNB2, METRN, GALNT10, FRZB, AEBP1, ISYNA1, GSPT2, MXRA8, BICC1, CD200, IARS2, SPARC, PSMC3, HNRNPD, CCL19, TYROBP, DPYSL3, IDH2, CTSK, CD300A,
LIN28A, ALDOC, TMEM109, RPA1, PLCB3, CLC, PCGF2, UBL4A, TECR, NINL, TSPAN12, FEN1, PXMP2, NOVA1, CRISP3, PRRX1, YKT6, DCXR, MCM5, MCM7, HBD, POLR2L, PDGFRA, ADGRF5, CNN3,
HMMR, POLE, ANP32E, HNRNPA3, NEK2, SORL1, GLRX5, EPHX2, SLC6A8, GTSE1, SERPINB9, INTS1, FIS1, AXL, SHMT1, FZD5, RGS1, ALDOA, FXYD2, FASN, POLD2, PGD, NARF, AP2S1, DAPK1,
HOPX, KIF15, TROAP, C5AR1, MPRIP, KIF11, MRPL28, CDC25B, ANP32A, TUBB4B, ENG, FCGR2A, FGFR1, LEPR, P3H2, AHSP, ASPN, CEACAM5, TACC3, PTPRN2, CLEC7A, TMT1A, CYB5A, SERPINA6, DPYD,
IL7R, HADHA, IFRD2, DTYMK, RAB3B, PKM, ZMIZ1, HS3ST1, OLFM4, SRSF1, HELLS, ZWINT, GPSM2, OGFOD3, LTA4H, GLB1, ZBTB20, SERPINE2, ID4, MPP1, JPT2, P4HB, LAMC1, PRRC2A

Gene list: CSF2
colony stimulating factor 2 (granulocyte-macrophage). The protein encoded by this gene is a cytokine that controls the production, differentiation, and function of granulocytes and macrophages. The active form of the protein is found extracellularly as a homodimer. This gene has been localized to a cluster of related genes at chromosome region 5q31, which is known to be associated with interstitial deletions in the 5q- syndrome and acute myelogenous leukemia. Other genes in the cluster include those encoding interleukins 4, 5, and 13. [provided by RefSeq, Jul 2008] (NCBI Entrez Gene Database, 1437)
Link: https://ncbi.nlm.nih.gov/gene/1437
